# 9-ING-41_HepG2/C3A

Organism: Homo sapiens
Source: Harmonizome dataset Tahoe Therapeutics Tahoe 100M Perturbation Atlas
Set type: drug perturbation
Association: gene-drug perturbation associations by differential expression of gene following drug perturbation
Measurement: gene expression by RNA-seq

9-ING-41 perturbation in HepG2/C3A cell line (Tahoe Therapeutics)

Increased expression (100):
IGF2 ITGA2 AKAP12 PLCB1 EHBP1 DSPP DCBLD2 SLC38A2 PAWR ANKRD1 FAM107B SPTBN1 ITGAV GPC6 VCL SVIL FOXP1 BCL2L1 IGFBP1 FRMD5 PDLIM5 GK DLC1 FN1 SRGAP1
KYNU ATXN1 CTSB LIMS1 SPATS2L SAMD4A KLF6 CNKSR3 DST EIF4G3 RASA2 RAI14 SMURF2 PTCHD4 PITPNC1 DOCK4 ABTB2 STAT1 LCOR APOB GPAM TRIO ABTB3 ZEB1 TNFRSF21
RASGRF2 HSP90AB1 RIGI GAREM1 IGF2BP2 ZNF644 RERE ITGB1 ASAP2 RSU1 CSGALNACT2 AFF1 MKLN1 ARIH1 EEF2 ARL6IP1 OSBPL8 UBR4 ATP1B1 CCL20 CRIM1 SIPA1L1 DNAH17 MBNL2 IMMP2L
ARHGAP9 BCAR3 GPC3 UBASH3B PALLD EXT1 TBC1D8 GRB10 RNF213 MTHFD1L EEPD1 IGF1R ZBTB38 ITGA1 AHNAK NKD1 ENAH SMAD3 MALRD1 TGFBR2 BZW1 SLC20A2 YME1L1 EIF2AK2 LMCD1

Decreased expression (100):
SERPINA1, C3, SERPINA3, SERPINE1, APOA2, MT2A, NDRG1, TIMP1, TMSB10, FTL, FNDC3B, HSP90B1, RPL37A, RPL35A, RPL31, VEGFA, RPS6, DTNA, ROBO1, RPS19, GAPDH, AHSG, APOE, RPS24, RPLP1,
ERO1A, ACSL4, ELL2, SCD, P4HB, PTMA, RPL11, EML4, RPL23, APOA1, CAMK2N1, RPL5, RPS21, GNAS, RPS29, CALR, PTPRM, INSIG2, RPLP2, RPL34, RPS13, RPL9, PCBP2, RBPJ, PKM,
FTH1, CPE, GSE1, SETD5, RPS27A, IL32, HMGA1, VPS54, RPS8, MARCKS, KMT2C, CYB5R3, RALGAPA2, RPS14, RPS11, RBCK1, RPL7A, LYZ, CAMTA1, FHIP1A, ID2, HLA-A, ZNF292, MAN1A1, DDIT4,
EIF1, TMEM51, RBM39, SLC6A14, MLLT10, WDR45B, RPS10, AMBP, LRRTM4, RPS3, MAP4K4, ITPR2, GOLGA4, RPL30, POLR2A, SDC4, VIM, KTN1, PRELID2, RPL19, RPS23, PFN1, RPS25, AKAP9, PDE8A
